Organism: Mus musculus (genes given as human orthologs)
Source: Harmonizome dataset RummaGEO Gene Perturbation Signatures
Set type: gene perturbation
Association: gene-gene perturbation associations by differential expression of genes across RNA-seq samples from NCBI GEO
Measurement: gene expression by RNA-seq

Increased expression (433):
TSPAN17 TBX2 PLEKHF2 LMNA PON2 SLC2A9 ARG2 DYNC1H1 F11R ANXA5 CD200R1 CDS2 PIP5K1C MTMR3 SOD2 ECM1 RGCC PDE4D PLK3 NIBAN2 RRAGC KRT78 PROS1 MS4A7 CTSC
DUSP18 C9orf152 SERINC1 DUSP3 GNG11 LPCAT3 BAG3 ATG5 ATP6AP1 MGRN1 ATP6V1B2 UBE2L6 IL7R RHBDF2 SLC66A3 CTSD COL24A1 CLEC5A ARHGAP24 GPR146 LRP12 ECHS1 ESYT1 SQOR DPEP2
CMTM6 WDR62 LHFPL2 HBEGF IL33 CLTC ATP6V1E1 CA5B VPS26A NT5C3A NCEH1 G6PD PHLDA1 FLOT2 ABCC5 SARAF CD63 GAB2 TMEM50A SQLE CYP4V2 MAN1C1 PPP1R3B HAMP WLS
SLC7A2 IDUA C1RL MMP19 NTPCR COLGALT1 PTX3 PRDX5 INHBA FXYD5 NRP2 RALGDS CTDSPL CEBPB ARL8A SLC35F5 UCN DOK2 MALL CD84 LYVE1 P2RX4 OSTM1 CDKN1A DPYS
LMBRD1 DGKZ APLP2 CD9 RAI14 TM9SF3 GSAP CHP1 CAPG LGI4 SOAT1 VIPR2 CTSL OXR1 SIDT2 DAGLA SLC12A4 TPP1 SCARF1 TRIM29 SRD5A3 MOCS1 CPT1A COXFA4L3 NNMT
NPC1 CYP51A1 SFXN3 ETV5 DIP2A GLIPR2 AHNAK2 MYO7A DAXX ADAM15 SH2D6 RFTN1 PRDM4 DRAM1 VMP1 TMBIM4 HILPDA INSL6 HS1BP3 SNX1 OSBPL1A GAPDH PXT1 BCL2L1 HTR2B
HACD4 CSF2RB CIDEB SLC38A10 CXCL14 SLC15A3 NEURL1 SNX8 NCLN PGD DNASE1L1 SLC39A2 PGRMC1 MVD PEDS1 MTSS1 RAP2A SEL1L AOAH ITGB2 CNPPD1 GLMP IPMK DACH1 HEXB
SKI SGK1 MPZ TNFRSF1A PLEKHG1 SYT8 TBC1D2 GAB1 ANXA1 STAB1 GDA ALAS1 GABARAPL1 PKM LAMP2 PLET1 CSTB FSTL1 CCN3 SMIM13 RNF19B CPEB1 TMED2 TLR2 ST7
RABAC1 LTBR CLCN7 MKX XDH TUSC3 SPPL2A TGFBI SIRT2 FAM234A SOCS3 AOPEP DNMT3L TMEM154 LAMP1 ITGA5 HEXA PKIG CAST CCL17 STAC2 SPINK2 SLC37A2 EMILIN1 MCF2L
MFSD12 CYTH1 IQGAP1 CISH SLC6A6 FBXL5 VDR MAG ATP6V1A ALDOA OLFML3 ANKRD66 RNASE2 CAV2 SLC27A6 GAA C11orf42 ATP6AP2 FURIN SLC36A4 ETS2 SBK1 B4GALT1 CCDC80 MPP1
RAB11FIP5 NRP1 PLEC USP2 KIF1B PTGIR PF4 MSR1 SLC17A5 CTSK KLC4 AK8 SGPL1 OLFML2B PLEKHM2 PGAP2 DPYSL2 MGST1 SLC2A1 TRIP10 DTNBP1 IKBKE LMO4 CMKLR1 SCAMP1
PHLDB1 MTHFR CIDEC ATG7 NIPSNAP2 CAPN2 CEPT1 LGI3 SOCS6 GALNS GTSF1 ABCD2 SLC23A2 TCIRG1 CAMK1 RAB3D FKBP1B ZFAND2A PCDH7 PDE3B SDC4 SLC38A7 ACOX1 RAB44 ATP2B1
VPS13C RNFT1 GPR160 F10 ARHGAP10 IL4R MROH1 DSTN SPHK1 TMEM106A ATP6V0D2 IL1RAP ELOVL1 FTH1 CAV1 ALDH6A1 CCNI SFTPD S1PR2 AGTRAP ADD1 LRPAP1 RNASE4 HSD17B12 DCAF1
C3AR1 EHD4 ARL1 CEBPA NAA20 SNAP23 MITF ATP6V0C SYNGR1 MSRB1 DACT2 ZNFX1 ADAM10 ITGB1 LGALS3BP ABHD5 SCPEP1 CREG2 CD68 NAA50 PMP22 MYOF CCR1 CTSS MYBPH
SLC18A1 GRINA SELENOF APRT LUZP1 ADAMTSL4 EMC7 SFTPC TFEC CSPG4 ATP7B FN1 ADO CNBD2 PDPN RNF128 ZDHHC18 CFB SMPDL3A RTN3 NAGS ADIPOR1 CEMIP2 TCHH DIAPH2
CNDP2 PAQR7 TNIP3 KLF9 SDCBP CSF1 DHRS3 GYG1 ADAM9 HNRNPLL STT3B SLAMF9 SLC11A2 TLR8 TREM2 ANXA4 DRAM2 PLOD3 RBMS2 OSBPL9 MANBA B3GNT7 CD33 GNS PNPLA7
F7 VPS35 HOPX CEBPG LRRC58 GRTP1 FAM3C CREB5 SCGB1A1 GDE1 FBXO30 DRC2 LRRC8B NHLRC3 OLR1 ATP6V0A1 MFSD1 TMEM53 MISP CLN5 CPD RUSC2 SVIL PLEKHM1 TGFBR1
N4BP1 SNX5 VIM MFGE8 LRP1 LAMTOR3 BCAR3 LRG1

Decreased expression (763):
SEPTIN6, PLK4, DDB2, MARCKSL1, CNTROB, IRF3, THSD1, PARVG, NCAPD2, SESN3, DDX5, RASGRP4, GNG10, HNRNPC, PLEKHJ1, SLC5A11, UPB1, TAF4B, GFOD2, PPFIA4, ARL4A, SLC37A1, RNF145, CENPM, NELFE,
PARK7, TMPO, TBXA2R, RFX3, ADA, SMC4, PRPF38B, IRAG1, EBF1, INSM1, PPM1K, FLNB, RGS2, DNAJC7, LAX1, HERPUD1, EXO1, TNK2, TRIM7, CYFIP2, SIDT1, CD82, BMP1, THY1, DIABLO,
ACSS2, EFNA2, SRSF10, ENDOV, MCM7, SLC38A11, SUB1, CCNT2, DHX57, FCMR, CDCA2, NPAT, BLOC1S2, EIF4ENIF1, SHCBP1, HUS1, EIF2S3, HAAO, SIX5, APBB3, TRIM59, ZEB1, CCND3, ADGRA2, MARK3,
PDE7A, LBH, DSCC1, RAD51, VAMP2, AKAP11, EP400, CIP2A, PLA2G4F, RUBCNL, MAP9, RASGRP3, RBM5, NR4A3, RBM10, FBXL12, HMGB1, SETD2, FOXM1, MCM8, MBNL3, TSPEAR, PHYKPL, HNRNPA1, MDP1,
TCF19, DCDC2, CSPP1, MCM5, BRCA2, NDC80, VSIG10, TTC9C, LMTK2, GRAMD1C, LUC7L3, EPB41L4B, CNP, GALNT12, MCM2, CLK1, KIF9, ZNF217, KDM2A, SOD1, RAPGEF6, VPS13A, PPP1R12A, KDM3B, UBA6,
DOCK5, SLC41A1, TIMELESS, NIPSNAP1, ARL2BP, CACNB3, ANKZF1, CTNNA3, HECW2, C3orf49, MEF2C, OPN3, HMGN3, TSLIG3B, FUS, RPS24, ANKRD10, AKR7A2, GPBP1, CHRNG, SCAI, IQCB1, CKB, DNASE1L3, ZNF629,
STX16, BBX, UBE2S, LPCAT4, BEX3, SNRNP48, CIBAR1, TINF2, TOP2A, ADAM23, PCDH1, N4BP2L1, ENHO, HMGN1, UTRN, VANGL2, POLI, GIMAP1, RCC1, CBX3, RAD21, DCLK2, KLRK1, PSIP1, GTPBP4,
ADAM11, BRI3BP, TRIT1, RNF150, SLC12A3, MCM3, GEN1, SRSF3, ARHGEF39, RYR1, TOP1, FGD3, ISCU, TIA1, ATXN7L3B, ANXA6, KCNIP3, ADGRE5, COMMD4, CDC6, NSMCE3, PMS1, DUSP2, GABBR1, INSYN2B,
BRCA1, IL16, ZRSR2, CTPS1, H2AZ2, POLE, SAAL1, ZNF770, RAB33B, PARP8, SH2D3C, CCDC69, CEP85L, CHST15, PFAS, ADGRL3, RAPGEF1, POLD2, ZFP57, SNAI1, TNFRSF4, CKS2, CEBPZ, RHNO1, KBTBD11,
DNAJC8, SCLT1, LRBA, CASP2, ANP32E, HDAC9, NEMP2, RHPN1, TROAP, DLG1, CBFA2T3, E2F8, REXO4, PSPH, FLT3, COL23A1, TPM3, MKI67, MPP2, TAMALIN, LRRC74B, CENPA, TRIQK, FYCO1, WBP1,
NSL1, AMPD3, DDX50, PITHD1, STRADA, MACROH2A1, TSPAN33, CD83, CERS4, WDR6, MS4A2, BAZ1B, ZAP70, PLEKHG5, ATRX, DEPDC1, ARGLU1, PPP6R2, DTL, PURB, MAP4K1, KIF20B, WDR86, TRA2B, MIER3,
SOX4, SDR39U1, ZC3H7B, PROM2, ATAT1, SEPTIN1, FKBP7, BCL9, GCG, CEP295, CDCA7L, MTBP, TOP2B, TRMT2A, BCL6, TTI1, NCBP3, TUT4, RAD54L, CEP57L1, PNCK, H2AX, SERPINB10, RNF122, EPS15,
ZBTB35, CUTC, TERF1, MYO1H, NAPRT, HLA-DQA1, SRSF6, MFNG, GFPT1, GTF2H3, SH3PXD2A, CCDC18, KIF15, EVI2B, LIG1, HLCS, TMEM156, CHD6, OR6J1, APOBEC3H, ZSCAN30, SRSF7, KDM2B, MNS1, ARPC5L,
EZH2, PALM2AKAP2, CEP135, ANO4, HES1, CBX1, MPZL3, GJB2, BCL11A, ZNF800, RERE, CD80, ARID4A, YTHDC1, HDAC10, LSM7, NRGN, LY6D, SRRT, ATAD5, GANC, EML5, HNRNPH1, RAD51D, RNASE6,
FBL, TNRC6A, KIF11, INIP, CBX5, TAB2, SLC46A3, COMMD8, EPOP, PCLAF, CD244, DAPK2, EPSTI1, HMGB2, ANKLE1, PLAC8, CDON, RBM12, CIITA, PIGM, SINHCAF, CCDC28B, PAXBP1, NEK2, CENPI,
PTMA, SATB1, SLC25A45, RALGPS2, LEF1, KMO, PTPN4, TP53BP1, MAP3K14, BANK1, NMRAL1, SIGIRR, TNNC2, PSPC1, COQ2, CHD3, DDX3X, ZNF346, IRAK1, TPM1, TOP3B, EID1, NCOR1, B4GALT4, HDAC1,
TRERF1, ITGA4, CNN2, RBM39, MGA, LMNB1, RICTOR, SEZ6L, HLA-DOB, KNL1, STMN1, EPM2AIP1, DENND2C, SUPT20H, LPCAT1, CR2, VAMP1, CMTM8, HLTF, RCSD1, UBE2F, CHUK, SLAIN1, TIPIN, ICOS,
UHRF1, EGR3, MSH6, LRCH3, RPL23A, MBD4, DLGAP3, HPS3, PNN, IMMP2L, RIOK1, PHF24, VPREB3, NEDD4, LSM6, CDC42SE1, SPO11, TSPYL4, RPA3, ANAPC13, SFPQ, PDE4B, IKZF1, RAB6B, KIT,
PALB2, RSF1, ENTREP3, KIF23, ABL1, SNX21, HPGD, BCL7A, TSPAN3, CD79B, PIK3IP1, FAM131A, RBM25, PRP4K, TSPYL1, SLC25A53, MYL12B, BCLAF1, ARMCX2, TBC1D9, HLA-DOA, TPM2, CCDC158, RBBP7, CCR7,
SF1, COL27A1, ZMIZ2, DPP4, IER5, CDCA7, SMAGP, REV3L, CHSY3, SH3BP1, MPPE1, ZWILCH, FUBP1, H2AZ1, NEIL3, ADAT1, STRBP, ACIN1, HSD17B8, CYP27A1, VAMP5, LSG1, ZCCHC7, NIBAN3, TNFRSF18,
CLIC3, CDCA8, ASF1A, CLSPN, DDX23, CNBP, HIP1R, ZC3H12D, TK1, TTC5, HOXA5, PKP3, HGFAC, CFAP97, ZNF22, RAB30, CENPF, GTPBP1, HUWE1, CIT, NUDT17, PBK, DUSP10, NASP, RPS27A,
ORC6, TCERG1, KCNJ16, ASRGL1, KIF18A, TOPBP1, SFI1, AKNA, SRSF2, NME4, SELENOH, PDCD4, CREB1, C4orf46, MAPK8, RACGAP1, HOOK1, MFSD6, DAPP1, LRRK2, FANCL, IFNGR1, ENTPD6, SP100, HSPA14,
DLG4, RBM26, GABPB2, RPH3AL, NUP210, SCAPER, IMPDH2, GRAMD2B, ITPR1, RASIP1, SMC2, MARCKS, ST6GAL1, ZNF296, UBE2C, TARDBP, TYMS, GIT2, KLHL18, UBE2T, CELF2, GPR34, CHTF18, THOC7, KRTCAP3,
PLEKHM3, TRIM44, NAV1, SSRP1, LRRK1, TRAF1, KLF2, SEC11C, BAZ2A, SENP6, ALYREF, HJURP, CDC45, RSBN1, BFSP2, PRR14L, POLR1H, CCHCR1, CCDC102A, MCM6, CDCA3, KHDRBS1, DEK, MTTP, NUDT8,
CBX6, YRDC, KIF21B, RRAGB, STOX1, DENND5B, TRAF3IP3, SRRM2, RTN4RL1, TERT, FIGNL1, ERLIN1, PAXX, STAP2, NSMAF, PDS5A, PRPSAP2, GUCY2C, ST3GAL5, PPP1R16B, NAP1L1, GIMAP8, ANKMY2, SRGAP3, PLEKHA7,
LBR, MAP4K2, BIRC5, N4BP2, VRK2, MDM4, LAD1, DOP1A, LIPE, RNF227, ZBTB46, LIMD1, TAFAZZIN, RPS6, ZDHHC15, NDUFAF1, C1orf115, LSP1, ZNF644, ALKBH1, SFMBT1, PAK1, CYTIP, NFATC2, TRA2A,
ZFP62, SPC24, PELI1, ZNF408, CHAF1A, RNF167, NID1, SGO1, WNK1, HNRNPM, DBNL, VARS1, ETS1, RFX7, RAB38, FRYL, DUSP5, KHNYN, SUOX, EEIG1, MRTFA, CCDC134, ETV6, TNFRSF9, GGACT,
CCDC192, GPR82, HNRNPD, PRR33, PRPH, ZNF280D, RPL18A, TSLIG3C, HSP90AA1, TBC1D10C, PAN3, CNTRL, MBNL1, JAML, ANKRD33B, HOXA7, ARID4B, COXFA4, PRIM1, TP53, UST, NEK8, ME2, LIN52, C2CD3,
PTPN22, MCM9, IRAG2, RIF1, CORO1A, PATZ1, RPL21, G3BP1, REPS1, LETM2, DPY19L1, ACTR3, RAD50, SRRM1, GM2A, RINL, PATJ, BRD8, KIF22, TBC1D8, JADE2, PHF19, CDKN1B, PTK2, CACNA1S,
UIMC1, SH2B3, UCHL3, ZNF366, YTHDF2, VARS2, ICOSLG, C5orf34, IL10RA, LHFPL4, KDM6A, AIRE, EIF4B, SLC35H1, EEF1AKMT2, PIK3CB, PGAP6, C12orf60, DENND6B, HNRNPA2B1, TSPAN13, DUT, NHSL1, PHF12, TMEM131,
CDK14, EXTL1, UTF1, ARHGEF6, RGS9, WDHD1, PTCD2, DNAJC9, TACC3, CDC14A, MAPK13, FGFR1OP2, SPINT2

Set: GSE100316_0_v_2_mtor_mouse
spleen wt /variation wild type littermate steady state facs purified dcs vs lung inflammatory dcs ko /variation mtor {delta}apc house dust mite (hdm) treated d17 hdm mtor{delta}apc (RummaGEO, )
Study: GSE100316
Link: https://rummageo.com/term-search?q=GSE100316
